Organism: Homo sapiens
Source: Enrichr library LINCS L1000 Chem Pert Consensus Sigs
Set type: genes differentially expressed after treatment with a drug or compound
Resource: https://maayanlab.cloud/sigcom-lincs/#/Download

Up-regulated or higher (248):
PDGFA, PHYH, AIM2, ADH5, SEC11A, SLC16A2, HOXB7, PRKAR1A, AXL, SLC7A7, CEACAM5, HELLS, ZNF652, CA12, DNAJB6, PRKACB, LXN, L1TD1, ACSL5, FBXL5, AKAP1, TFF1, F2RL1, SFRP1, FMO1,
LMO3, MAPK13, LYZ, HNRNPL, EPCAM, ZNF611, LIN28A, SPARC, MMP11, TIMP3, ANXA5, MX1, PRR11, VPS28, RNASET2, ITM2B, TBL1X, CD40, SLC6A8, JADE1, SORBS3, PCK2, CES3, ZBTB20, PLOD2,
RAB40B, ZNF586, PTPRN2, FGFR3, GDF3, LGALS2, METRN, NPY, PLS3, OAZ1, OXA1L, CNIH4, SHTN1, CCR7, ENO2, BFAR, FBXW12, CTTN, ABL1, FABP4, ELOVL1, NANOG, CDK18, RAPGEF5, OPHN1,
NRN1, COL2A1, TRIM22, MPZL2, ARHGAP29, GTF2H3, VPS35, SMARCA1, MANSC1, RNF11, TMEM158, EEIG1, RBP4, EDEM1, GSTA1, ACAT2, PRDX2, CYCS, ZNF665, ZNF160, PTGIS, NPTN, ADM, LDLRAP1, PTK2,
SLC1A4, SPOCK1, ALDOB, PEBP1, RMND1, IFI6, MKNK2, OAS3, HBB, CLDND1, DLC1, SCG2, FGL2, CBX1, DGKA, SCD5, PLAAT3, HNRNPK, CALD1, FLNB, TM9SF3, CD93, IFIT1, FCMR, DKK3,
TMT1A, SIRPA, COPS2, FRZB, GBA3, FAM222B, ACKR3, NOX4, NID1, IARS2, SPINK1, SLC3A1, HAPLN1, MDFIC, MSN, CD200, AIDA, RPS27L, IGFBP5, COL10A1, CNPY3, SMURF2, SEPHS1, UGT2B28, CAVIN3,
FANCA, PEG10, ECM1, LSM5, SKAP2, ZNF264, HLA-DOB, ZNF93, ZNF721, ATP8B1, CXCL12, TAOK1, GNG12, RRAS2, CPE, SIRT3, TGFBR2, PDIA3, EIF2S3, DAPK1, RFTN1, DCPH1, PRPH, MX2, NPY1R,
RETREG1, WSB1, SH3YL1, GNS, FABP5, DDX42, RBPMS, RNF128, INPP5F, RGS4, HOXC6, MAF, THBS1, SH3TC1, RBM34, ADAT1, PRUNE2, NID2, COX5A, DNAJA3, BEX1, CASP2, CXCL14, PLIN2, IFIT3,
DNMT3B, NTS, PBLD, AFP, CXADR, ACLY, ARPP19, DIP2A, BBX, EIF5A, F2R, SLC35A5, FBP1, HEPH, ADIRF, IL6ST, HAUS2, SERPINA1, COBLL1, APOLD1, RSAD2, COL6A1, TPPP3, POLR1B, GPC3,
PLEKHA1, GIMAP6, SNX11, LPAR6, GREM1, GJA1, LOX, FN1, CARHSP1, PGAM1, SGK1, THBS2, DUOX2, NDN, SDC4, LOXL2, HILPDA, ZBTB38, ZNF91, GRK5, CHST15, OAS2, TESC

Down-regulated or lower (249):
ADA, ADCY7, ADO, AGR2, AKR1B10, ALOX5AP, ANGPT1, ANKRD36, APMAP, APOC1, AQP3, ATP2B1, AZGP1, B4GALT5, BAALC, BCHE, BCL3, BIK, BPGM, BRIX1, C1S, C3, CA3, CBLL1, CCL18,
CCL20, CD52, CD59, CD69, CD84, CD9, CDH2, CDK6, CDO1, CEBPB, CES1, CFB, CHD7, CHEK1, CHI3L1, CHI3L2, CNOT4, COL4A6, CP, CRISP3, CSRP1, CXCL2, CXCL3, CXCL5, CXCL8,
CXCR4, CYB5A, CYP1B1, CYP24A1, CYP4F11, DACH1, DBF4, DCX, DDX3Y, DES, DMD, DNAJC12, DNAJC24, DNAJC6, DOK5, DUSP2, E2F5, EIF1AY, EIF4G1, ENC1, ERBB4, FAM110B, FAM169A, FBXO11, FCGBP,
FEZ2, FHOD3, FLNA, FOSL2, FTH1, FXYD6, GAS1, GCLC, GEMIN4, GGH, GRWD1, GSR, HAUS3, HAUS6, HDAC4, HIVEP1, HLA-DQA1, HMGCS1, HMOX1, HOPX, HSPA1A, HSPA8, ICE1, IER5, IGFBP1,
IL1R1, INSIG1, IRS2, JAG1, JMJD6, JUNB, KIAA0232, KLK11, KRT14, KRT15, KRT17, KRT19, KRT7, KRT8, LCN2, LEPR, LGR5, LMAN1, LMNA, LRRC8B, LTBP3, LTF, MAP3K8, MED17, MEIS1,
METTL18, MFHAS1, MLPH, MMP7, MPPED2, MREG, MTA1, MTHFD2L, MTM1, NAB1, NAMPT, NAT1, NCAN, NDP, NEFH, NFATC3, NIP7, NIPBL, NKX3-1, NR1H2, NR2F1, NRCAM, NXF1, NXT2, ODC1,
OLIG2, ORC5, OSER1, OSR2, OXTR, PAK1IP1, PBK, PI3, PIK3R1, PKIA, PLCB1, PMM2, PPP4R3B, PTGER4, PTN, PTPN4, PTS, PUF60, PUS7, RAPGEF2, RB1CC1, RCOR1, RGCC, RPRD1A, RPS4Y1,
RSF1, RSRC1, RTN3, RUNX3, S100A8, S100A9, S100P, SATB2, SCGB1D2, SCGB2A2, SCN1A, SELENBP1, SERPINA3, SERPING1, SETMAR, SIK1, SLC14A1, SLC1A3, SLC24A3, SLC39A6, SLC39A8, SLCO1B3, SLPI, SMPX, SOCS6,
SOHLH2, SORL1, SOX9, SPARCL1, SPINK2, SPRED2, SPRY1, SRC, SRGN, STK26, STK38L, SUB1, SUPV3L1, SYBU, SYNM, TANK, TENT5A, TFB2M, TGM2, THAP12, TIMM8A, TKTL1, TMEM100, TMEM267, TNNC1,
TNNT1, TOX, TPM4, TRAF5, TRIM16, TSC22D1, TSFM, TTN, TUBA4A, USP6NL, UTP14A, VAMP1, VPS72, VTCN1, WASL, WDR7, WT1, XK, YBX3, YEATS4, ZC3H12A, ZIC1, ZNF22, ZNF711

Set: JAS07-010
